Organism: Homo sapiens
Source: Harmonizome dataset Tahoe Therapeutics Tahoe 100M Perturbation Atlas
Set type: drug perturbation
Association: gene-drug perturbation associations by differential expression of gene following drug perturbation
Measurement: gene expression by RNA-seq

Increased expression (100):
ABTB2, NAV2, HIVEP2, TSC22D2, TRIO, SMAD3, FNDC3B, INTS6, HSP90AB1, MYH9, APLP2, NRIP1, SIPA1L1, PLEC, ZSWIM6, DCBLD2, TFRC, SAMD4A, ARHGAP26, EEF1A1, SPAG9, ZFAND3, DSCAM, HUWE1, EIF4A2,
FRMD5, SHB, DLG1, ATP13A3, PTK2, NEDD4L, ARRDC3, GPHN, PCLO, HNRNPA1, CCNL1, SLC2A1, ANO6, MYO5B, PPP6R3, HSPA8, DST, CRIM1, GSK3B, SPTAN1, EEF2, RYBP, MACF1, SIK3, BHLHE40,
GBE1, BIRC3, OGT, ITPR3, HNRNPA2B1, HNRNPC, LPP, NFKB1, MAP4K4, MYO6, ELOVL5, USP9X, ARHGAP29, DYNC1H1, ANKRD33B, SPTBN1, FNIP1, NAMPT, APP, FAM107B, NCKAP1, FMNL2, WNK1, SFPQ, BRD2,
ECT2, TGM2, AFDN, CEMIP2, EXT1, RLF, TEAD1, EPB41L2, CHD1, MGAT5, TNFAIP3, HNRNPH1, ELL2, UBR5, ABL2, SOD2, NR3C1, FLNA, FAR1, ATP2C1, CKAP5, PPARD, NUP58, YAP1, NFKBIA

Decreased expression (100):
GAPDH TPT1 PTMA RPS6 TMSB10 RPL35A ACTG1 HMGA1 RPS8 RPLP1 LAMA4 RPS19 RPS13 TMSB4X RPS3 KRT19 RPL37A RPL23 RPL12 FN1 B2M FTL PARP14 TPM4 IFI27
HLA-B IGFBP3 RACK1 RPL19 RPS29 RPL31 RPS23 RPS27A RPL34 MT2A DSG2 LMO7 RPS14 S100A6 RPS21 RPL37 RPL8 RPS12 RPS15 RPL36 RPL28 KRT7 SERPINB1 EIF1 LY6E
CD2AP RPS25 RPLP2 RPL26 RPL36A POTEF MAML2 RPS17 SOX4 TPI1 RPL11 RPS24 RPL35 RPL9 RPS27 IFITM3 TM4SF1 RPS10 PPDPF RPS11 IFITM1 RPL38 TNFSF10 F3 RPL32
ANXA2 EMP1 HLA-A RPS5 EGR1 WFDC2 PLAUR S100A11 RPL5 S100A10 MX2 C6orf132 G0S2 LOC102724023 S100A9 RPL13A GPRC5A RPS16 MUC4 VIM NPEPPS RPL30 LRRFIP1 PLAT RPL18

Gene list: c-Kit-IN-1_Panc 03.27
c-Kit-IN-1 perturbation in Panc 03.27 cell line (Tahoe Therapeutics)
